BRD-K69840642_HDAC6 inhibitor ISOX_SKM1_6.0_h_10.0_um
Homo sapiens, Harmonizome dataset LINCS L1000 CMAP Signatures of Differentially Expressed Genes for Small Molecules

Set type: small molecule perturbation
Association: gene-small molecule associations by differential expression of gene following small molecule perturbation
Measurement: gene expression by L1000 assay

Increased expression (128):
- 1060P11.3
- AAMDC (adipogenesis associated Mth938 domain containing)
- ACAA1 (acetyl-CoA acyltransferase 1)
- ADCY9 (adenylate cyclase 9)
- ADD3 (adducin 3)
- ARL3 (ARF like GTPase 3)
- ARMCX2 (armadillo repeat containing X-linked 2)
- ARMCX3 (armadillo repeat containing X-linked 3)
- ASMTL (acetylserotonin O-methyltransferase like)
- BBX (BBX high mobility group box domain containing)
- BNIP3L (BCL2 interacting protein 3 like)
- C14orf132 (chromosome 14 open reading frame 132)
- CALM1 (calmodulin 1)
- CALU (calumenin)
- CCNG2 (cyclin G2)
- CDK2AP2 (cyclin dependent kinase 2 associated protein 2)
- CDKN1A (cyclin dependent kinase inhibitor 1A)
- CETN2 (centrin 2)
- CHST15 (carbohydrate sulfotransferase 15)
- CPNE3 (copine 3)
- CREB3 (cAMP responsive element binding protein 3)
- CRELD2 (CRELD disulfide isomerase 2)
- CSRP1 (cysteine and glycine rich protein 1)
- CYB5R1 (cytochrome b5 reductase 1)
- CYFIP2 (cytoplasmic FMR1 interacting protein 2)
- CYLD (CYLD lysine 63 deubiquitinase)
- DCTN3 (dynactin subunit 3)
- DES (desmin)
- DHRS2 (dehydrogenase/reductase 2)
- DKK3 (dickkopf Wnt signaling pathway inhibitor 3)
- DNAJB1 (DnaJ heat shock protein family (Hsp40) member B1)
- DNAJB9 (DnaJ heat shock protein family (Hsp40) member B9)
- DSTN (destrin, actin depolymerizing factor)
- DYNLT1 (dynein light chain Tctex-type 1)
- EEF1A2 (eukaryotic translation elongation factor 1 alpha 2)
- ENAH (ENAH actin regulator)
- FEZ1 (fasciculation and elongation protein zeta 1)
- FHL1 (four and a half LIM domains 1)
- FNBP1L (formin binding protein 1 like)
- G0S2 (G0/G1 switch 2)
- GAS6 (growth arrest specific 6)
- GNS (glucosamine (N-acetyl)-6-sulfatase)
- GRB7 (growth factor receptor bound protein 7)
- GSDMB (gasdermin B)
- H3C10 (H3 clustered histone 10)
- HECA (HECA ribonucleoprotein granule regulator)
- HECTD3 (HECT domain E3 ubiquitin protein ligase 3)
- HERPUD1 (homocysteine inducible ER protein with ubiquitin like domain 1)
- HOOK2 (hook microtubule tethering protein 2)
- HSBP1 (heat shock factor binding protein 1)
- HSPA1A (heat shock protein family A (Hsp70) member 1A)
- IDI1 (isopentenyl-diphosphate delta isomerase 1)
- IFI27 (interferon alpha inducible protein 27)
- IFI6 (interferon alpha inducible protein 6)
- IGFBP5 (insulin like growth factor binding protein 5)
- INHBA (inhibin subunit beta A)
- INSIG1 (insulin induced gene 1)
- JPT1 (Jupiter microtubule associated homolog 1)
- KCNJ16 (potassium inwardly rectifying channel subfamily J member 16)
- KCTD12 (potassium channel tetramerization domain containing 12)
- KDM3A (lysine demethylase 3A)
- LIMA1 (LIM domain and actin binding 1)
- LRRN3 (leucine rich repeat neuronal 3)
- MAN1A1 (mannosidase alpha class 1A member 1)
- MAP1LC3B (microtubule associated protein 1 light chain 3 beta)
- MAPT (microtubule associated protein tau)
- MEG3 (maternally expressed 3)
- MN1 (MN1 proto-oncogene, transcriptional regulator)
- MPZL1 (myelin protein zero like 1)
- MVP (major vault protein)
- NCOA3 (nuclear receptor coactivator 3)
- NEB (nebulin)
- NEU1 (neuraminidase 1)
- NOSIP (nitric oxide synthase interacting protein)
- NPTX2 (neuronal pentraxin 2)
- NQO2 (N-ribosyldihydronicotinamide:quinone dehydrogenase 2)
- NR4A2 (nuclear receptor subfamily 4 group A member 2)
- PALLD (palladin, cytoskeletal associated protein)
- PAPSS2 (3'-phosphoadenosine 5'-phosphosulfate synthase 2)
- PCSK1N (proprotein convertase subtilisin/kexin type 1 inhibitor)
- PDE4DIP (phosphodiesterase 4D interacting protein)
- PEG10 (paternally expressed 10)
- PFKFB3 (6-phosphofructo-2-kinase/fructose-2,6-biphosphatase 3)
- PHKG2 (phosphorylase kinase catalytic subunit gamma 2)
- PLA2G15 (phospholipase A2 group XV)
- PLAAT4 (phospholipase A and acyltransferase 4)
- PLAU (plasminogen activator, urokinase)
- PLCB3 (phospholipase C beta 3)
- PRAF2 (PRA1 domain family member 2)
- PRKACA (protein kinase cAMP-activated catalytic subunit alpha)
- PSMB9 (proteasome 20S subunit beta 9)
- PTGER4 (prostaglandin E receptor 4)
- PTGS2 (prostaglandin-endoperoxide synthase 2)
- PTPN1 (protein tyrosine phosphatase non-receptor type 1)
- RAB11FIP1 (RAB11 family interacting protein 1)
- RABAC1 (Rab acceptor 1)
- RAD9A (RAD9 checkpoint clamp component A)
- RBKS (ribokinase)
- REEP1 (receptor accessory protein 1)
- RGS2 (regulator of G protein signaling 2)
- RHOB (ras homolog family member B)
- RRAGC (Ras related GTP binding C)
- SAR1A (secretion associated Ras related GTPase 1A)
- SCGB2A2 (secretoglobin family 2A member 2)
- SGCE (sarcoglycan epsilon)
- SGK1 (serum/glucocorticoid regulated kinase 1)
- SLC1A1 (solute carrier family 1 member 1)
- SLC6A8 (solute carrier family 6 member 8)
- SMYD3 (SET and MYND domain containing 3)
- SPINK2 (serine peptidase inhibitor Kazal type 2)
- SPON1 (spondin 1)
- SSPN (sarcospan)
- TKTL1 (transketolase like 1)
- TNNT1 (troponin T1, slow skeletal type)
- TOB1 (transducer of ERBB2, 1)
- TPD52L1 (TPD52 like 1)
- TPM2 (tropomyosin 2)
- TSPAN13 (tetraspanin 13)
- TUBB2A (tubulin beta 2A class IIa)
- TUBB2B (tubulin beta 2B class IIb)
- UBR7 (ubiquitin protein ligase E3 component n-recognin 7)
- VAMP3 (vesicle associated membrane protein 3)
- WDR19 (WD repeat domain 19)
- WDR47 (WD repeat domain 47)
- WIPI1 (WD repeat domain, phosphoinositide interacting 1)
- YPEL5 (yippee like 5)
- ZNF331 (zinc finger protein 331)
- ZNF586 (zinc finger protein 586)

Decreased expression (135):
ADGRE5 ADNP AKAP8 ALDH1A1 ALDH3A1 ALDH5A1 ANXA1 APOA2 APOBEC3B ARHGAP15 ARHGDIB ARHGEF2 ATF1 BAZ1A BCL11A BDH1 BEX1 CCL2 CCN2 CD163 CD58 CDKN1B CEBPD CELF2 CES1
CHD7 CLIC1 CLPX COCH CTSC DHRS7 DKC1 DKK1 ELF1 ELK3 EMP3 EVI2B FABP5 FAR2 FGG FHL2 FXYD5 GBE1 GLUL GPX1 GPX2 GRB14 GSAP GSTO1 HDGF
HDGFL3 HHEX HOPX HOXA10 IFITM2 IFRD2 IGFBP1 IGFBP2 IGFBP7 IGHM IKBKE INTS3 IRAK1 IRS2 ITGA4 ITGB2 KEAP1 LAPTM4B LAPTM5 LAT2 LGR5 LMO2 LPL LYZ MCTP1
MGST2 MMP7 MRPS30 MYB MYC NETO2 NME4 NMI NOP16 NR2F6 NREP NSMAF ORM1 P4HTM PARVB PCBD1 PLAC8 PLEK PODXL PON2 PRR7 PTPN6 PTPRC RGS4 RGS5
RPL37A RPL38 RPS11 RRS1 SENP6 SERPINA1 SERPINB1 SINHCAF SLC35F2 SLC39A8 SLC43A1 SLC43A3 SLC7A1 SNRPE SORBS3 SORD SPART SPINK1 SPR SPRY1 SPRY2 SRSF8 STAT6 TESC TF
TLCD3A TNS3 TP53 TSPAN8 TYMS UBE2E3 UBE2J1 UFC1 WIPF1 ZFP36L2
